Organism: Homo sapiens
Source: Enrichr library LINCS L1000 Chem Pert Consensus Sigs
Set type: genes differentially expressed after treatment with a drug or compound
Resource: https://maayanlab.cloud/sigcom-lincs/#/Download

Up-regulated or higher (244):
FURIN ECI2 SON PPP1R14B CP ZNF586 EIF5A PKM LAPTM4B CLEC2B POLR1C CCN3 A1CF EPYC DCLK1 PDGFD GAB2 APEX1 KCNJ2 FKBP11 SPINK4 ASCL1 RANBP1 EMP1 ADIRF
RPS6KA2 NOP14 GRWD1 DNAJA3 CXCL9 MAP2K5 ASRGL1 C2 LUC7L3 DFFB DCN PSMD3 FPR3 MTUS1 SLC75A1 A2M CEMIP GSAP ZNF544 TGFBI IL2RB QKI TOX3 HAMP AMDHD2
TAF1D FGGY ALDOA GK ADH1C SRM CCN1 SST SNAI2 SCGN MT1F MXRA5 AIM2 SLC23A2 ATM CHL1 METTL17 NOP2 PRDX4 ALDH1A1 MYO1D EIF5 CHGB SELL GMDS
B2M SEMA4C HLA-DRB1 ETHE1 SMAD1 SOD2 CTSK GPR171 MOCOS APOL3 SMPDL3A GIMAP5 ALDH3A2 RABGAP1L C1QTNF3 MT1E C1RL CHST2 CAPN3 PLSCR4 INSM1 PMP22 COL11A1 GZMB FSCN1
METTL3 CCL8 CD40 DYNC1H1 PON3 IDO1 CCR5 CXCL10 LOX DAB2 SLC27A3 GPNMB C1S PAXBP1 NOL11 SLAMF8 TYRP1 PIM1 ADAMDEC1 CXCL12 CXCL5 QDPR LOXL2 HNMT HEXA
WSB1 ZNF587 MAP7 CSF2RB ST6GALNAC5 MMP12 NAXD FAH PHB2 TMEM176A ZNF224 MTHFD1 CYP2A6 PIK3C2B SEMA5A MAN1C1 CCNB1IP1 COL3A1 TBC1D4 CCL19 GBP1 ANPEP LTB CD8A UGT2B15
HOXB2 P4HA1 TMEM176B NR0B2 MICALL1 TGFBR3 COPA CASP1 GBA3 MAPRE2 SELENOP DAPK1 PTPRM MYRF CLCA1 SPON1 MFAP5 STK32B CCR7 ENPP2 CHFR SLCO2B1 GSN HLA-DPB1 SLAMF7
MT1M CLCN3 GNL3 TGFBR2 SYNRG GZMK PLOD2 TYR RRS1 NNMT MTG1 PLA2G2D MCF2L TIA1 PDE4DIP PLS3 LASP1 AGT CXCL13 TIMP3 GZMA RIPOR2 CPS1 RGL1 COBLL1
MCOLN1 MICAL3 ELL2 PLCL1 NPIPB3 GTF2H3 MGST2 CUL4A TMEM63A MME BGN GSDMB ASPA TULP4 PEPD PUS1 ANKRD10 KRT7 IKZF1 PIGR MDFIC CD27 PSMB5 ALDOB CALR
DENND4B TNC ASPH MMP9 REG3A PXMP2 SRSF1 SRC GJB1 SNU13 COPS7A IFRD2 TSPAN4 ITK TDO2 ETS2 CHD1L KRT10 LUM

Down-regulated or lower (245):
ABCG2, ACAT2, ADD3, ADGRL2, AGTPBP1, ALDH1A2, ALOX5AP, ANO1, ANXA1, ANXA2, ANXA3, ANXA6, AOC1, AREG, ARG2, ARID5B, ARL3, ARL4A, ASS1, ATF3, ATP1A2, AUTS2, BCAP29, BST2, CAP2,
CBLL1, CCNG2, CDH1, CDKN1A, CEACAM5, CEACAM6, CEACAM7, CETN2, CFD, CHAC1, CKM, CLIC3, CLIC4, CNN1, CNOT8, COCH, COL4A3, CRYBG1, CSRP1, CSRP2, CST1, CWH43, CX3CR1, CXCL8, CYP1B1,
CYP4B1, CYP51A1, DBI, DDIT4, DHCR7, DKK1, DLK1, DPYSL2, E2F2, EDNRA, EFEMP1, EIF1AY, EMP2, EMP3, EZR, FADS1, FAM53C, FBXO11, FDFT1, FDPS, FEZ1, FHL1, FILIP1L, FLNA, FLRT3,
G0S2, G6PD, GABRE, GABRP, GEM, GLIPR1, GNAS, GPRC5A, GPX3, GSDME, GSTM3, GSTP1, HERC5, HILPDA, HMGCR, HMGCS1, HMOX1, HOMER2, HSPB8, IDI1, IER5, IFI30, IFI6, IFIT1, IFITM1,
IFT57, IGF2BP3, IL1RN, IL6, INHBA, INSIG1, ISG15, ITGA4, JADE3, JCHAIN, JMJD6, KANK2, KCNJ16, KLF10, KRT19, LAMP5, LGALS1, LMO2, LRP4, LY86, LYPLA1, MAOA, MAP1LC3B, MATN2, MBOAT7,
MGP, MICB, MKNK2, MLF1, MMP10, MRPL22, MSMO1, MTM1, MX1, MXI1, MXRA7, MYB, MYBPC1, MYH11, MYL2, NAMPT, NFATC3, NKX3-1, NME4, NPTX2, NPY1R, NR2F1, NR2F2, NRBF2, NSDHL,
NTAN1, NTRK2, OGFRL1, OGN, OPN3, P3H2, PAK1, PALLD, PARM1, PDE8B, PDGFC, PDZD2, PENK, PEX11A, PIP, PLAT, PLCB1, PLK2, PLPP3, PODXL, PROM1, PRSS8, PTGER4, PTGS2, PTHLH,
PTN, PYGM, QPRT, RAB11FIP1, RANBP9, RAP2B, RAP2C, RASA1, RBM47, RBP1, RDH11, REEP1, RGS19, RGS4, RIPK2, RNF139, RRAS, S100A8, SC5D, SCD, SCGB1A1, SCPEP1, SLC14A1, SLC1A1, SLC7A5,
SOBP, SORL1, SPAG1, SPRR3, SQLE, SRD5A1, SSX2IP, STC1, STC2, STK17A, STUB1, SUPV3L1, SYNM, SYT1, TCF7L1, TGFA, THBS4, THSD7A, TIPARP, TMEM100, TMT1A, TMX4, TNFAIP3, TNNC1, TNNT1,
TPSAB1, TPSB2, TRPS1, TSPAN13, TSPAN7, TUBA1A, TYROBP, UCHL1, VAMP7, VAMP8, VCAN, VEGFC, VLDLR, WIF1, WIPI2, WWTR1, YPEL5, ZFP36L1, ZNF12, ZNF185

Gene list: UTMB-00530
